GSE158431 5 V 1 PIOGLITAZONE MOUSE
Mus musculus, Enrichr library RummaGEO DrugPerturbations 2025

Study: GSE158431
Set type: genes differentially expressed after treatment with a drug or compound
Resource: https://rummageo.com/

Up-regulated or higher (1061):
Btbd10, Cry1, Ssrp1, Niban1, Flnc, Pcsk7, Cmpk2, Cdk11b, Ermp1, Prmt1, Wdr36, Hnrnpab, Nop14, Dnttip2, Mras, Igfbp6, Nle1, Zfp593, Kras, Spsb1, Tnfrsf12a, Rab7b, Usp14, Atp13a1, Snu13,
Gadd45a, Simc1, Kpna3, Tuba1c, Rybp, Tfpi2, Knop1, Glud1, Ywhag, Tubb4b, Pcbp1, Mcmbp, Dhx9, Fut1, Pabpc1, Plcb1, Senp5, Tomm40, Fkbp5, Pou3f1, Grwd1, Pusl1, Begain, Klhl21, Adsl,
Ctnnal1, Ppp3ca, Sf3a2, Flnb, Gemin5, Chchd4, Eif2s1, Eprs1, Cpne8, Lrtm3, Eif5a, Azin1, Cldnd1, Polr1a, Map4k4, Pabpc1l, Brd2, Fkbp1a, Akirin1, Slc4a11, Acot9, Rsl1d1, Hspe1, Sv2c, Wdr74,
Cdyl2, Ssb, Zfp598, Nat10, Aars1, Rpl12, Rgs17, Cct3, METTL2A, Mcl1, Dhps, Itga3, Mtfr1, Larp1, Ddit3, Slc25a37, Wdr1, Rnf121, Pitrm1, Tacstd2, Nppb, Agtpbp1, Rtp4, B4galt5, Usp53,
Btaf1, Elovl7, Noc3l, Usp18, Hspa9, Gar1, Gprc5a, Smg1, Kpna1, Riok2, Nol12, Psat1, Nln, Usp48, Perp, Desi2, Sgf29, Pttg1ip, Zbtb18, Jazf1, Ppargc1a, Hbegf, Dph1, Wdr43, Timm10,
Tmbim1, Tuba1b, Impdh2, Rpf1, Ahnak, Pcdh7, Cnih1, Zdhhc5, Hras, Pdp1, Cab39, Ak2, Fubp1, Cgas, Surf6, Bag5, Tubb2a, Samd5, Ranbp1, Abcb6, Fnip2, P2ry2, Glce, Plagl1, Timm9,
Serpine1, Ercc1, Fhl3, Mettl1, Pwp2, Dnah17, Dhx15, Gpatch4, Utp20, Tlk2, Mphosph10, Nptx2, Sgms2, Itgb1, Etf1, Amfr, Zfp280c, Shmt1, Pabpc4, Epb41l2, Rapgef4, Mag, Fosb, Abcf2, Prep,
Ppp3r1, Ado, Rsad2, Rbm3, Bltp3b, Nhp2, Wfs1, Rbm28, Cxcl14, Dnajc2, Pknox1, Elavl1, Ttyh2, Ola1, Tardbp, Zdhhc23, Vkorc1l1, Opa3, Tub, Tra2b, Ctps1, Trmt10c, Lck, Nup210l, Atf4,
Tmem267, Smg5, Metap2, Desi1, Xaf1, Anp32b, Tcim, Hmga1, Tars1, Idh3a, Fbl, Rwdd1, Taf5l, Slc20a2, Mafk, Carnmt1, Abl2, Por, Adpgk, Abce1, Mybbp1a, Ldlr, Krt8, Eif4a1, Ltbp1,
Nexmif, Urb1, Tcp1, Atf5, Qtrt2, Naa50, Trex1, Usp4, Aldh1l2, Gatad2a, Dph5, Jagn1, Cpsf2, Ube3c, Ifrd2, Ybx3, Spred1, Ppan, Gjb3, Xpo5, Ubl4a, Hdgf, Piwil2, Rai14, Chd1,
Prss56, Glis3, Rbm27, Pros1, Esf1, Pa2g4, Wdr55, Ttll4, Pno1, Penk, Aatf, MORC2, Pacsin2, Plaa, Zmynd19, DEFB128, Tgfbi, Hsph1, Farsb, Atp2a2, Kmt5a, Nup98, Sh2d5, Mcrip2, Srsf10,
Elovl1, Gfpt2, Tatdn2, Zfp365, Rrp9, Rrn3, Herc2, Pprc1, Eif4ebp1, Dmtf1, Nol8, Utp11, Il1rap, Txnrd1, Armc1, Rassf1, Timm8a1, Tmem156, Taf10, Rasa2, Topors, Kcmf1, Ifrd1, Vmp1, Cpeb1,
Ythdf2, Lif, Atf1, Thumpd1, Sack1e, Abcb1b, Slc6a4, Prmt7, Isg20l2, Cox5a, Wdr12, Ppl, Cacybp, Otud4, Kcnf1, Ubr2, Clpp, Uck2, Ttc9, Fgd3, Ppp1r15a, Relt, Pgm1, Steap1, Rae1,
Ppa1, Ipo5, Mcfd2, Stat1, Oxtr, Uchl3, Tbrg4, Polr1e, Timp3, Aimp2, Gda, U2af2, Tent4a, Strap, Tfrc, Ern1, S100a6, Usp39, Gsto1, Lad1, Ngef, Ppm1g, Il16, Afg2a, Pdss1,
Timp1, Slc25a22, Deptor, Lmna, Nup153, Hax1, Cherp, Nolc1, Chac1, Kcnma1, Tcerg1, Foxn2, Cfap157, Ptpn2, Sbno2, Dync1li1, Prkca, Nucleolin, Sema3e, Prkar2a, Loxl4, Tmed5, Ttll12, Cryab, Eif4e,
Dnm1l, Atxn2l, Rwdd4a, Anp32e, Hmgcr, Rnf19b, Apex1, Nfkb2, Sipa1l3, Pawr, Wrnip1, Krtdap, Cyb5r1, Eif4g1, Ywhaz, Gmnn, Cyb5r2, Dock3, Zdbf2, Bop1, Mars1, Cdk17, Cd300lb, Slc17a8, Rab39b,
Bysl, Anxa2, Leo1, Acsl5, Sesn2, Eaf1, Tex2, Anxa5, Rock2, Nip7, Jade1, Mical2, Krt7, Prss22, Ctnna1, Cth, Otud7b, Ccdc86, Chuk, Oxr1, Ccar1, Nxf1, Trmt61a, Wsb2, Immt,
Yars2, Gse1, Mast2, Pik3cb, Sars1, Npc1l1, Slc19a1, Ddx18, Lats1, Elac2, Hirip3, Imp4, Map1b, Pmp22, Rnf125, Gnl2, Actn4, Ndufaf2, Bcat1, Rufy4, Taf1d, Srsf1, Klf6, Coq10b, Trib3,
Gpt2, Leprotl1, Epha2, Ptges2, Zmpste24, Camk1d, Adra1b, Mrpl19, Npm1, Clip4, Gars1, Gtf2h1, Myo1e, Pals2, Otop1, Ppat, Prmt3, Smurf1, Atp13a3, Smg7, Atp6v1b2, Ngf, Tarbp1, Thrap3, Ppp1r15b,
Kpna4, Tm4sf1, G3bp1, Utp4, Bdp1, Hopx, Ebna1bp2, Kri1, Cep126, Nop2, Dlst, Sbds, Trim66, Cep83, Rpl7l1, Naa25, Rtn4, Psph, Hrh1, Ghitm, Slc3a2, Taf4b, Nol9, Bud31, Rbm38,
Pck2, Usp36, Agpat4, Trim35, Slc38a2, Srsf2, Gss, Eif3b, Gnl3, Supt16, Hmga2, Slc39a6, Cct5, Itih4, Lrpprc, Bmal1, Gpat3, Tcea1, Trabd2b, Irf9, Cnih4, Slc25a46, Ankrd13b, Cish, Iars1,
Il20rb, Dusp4, Nfil3, Prrg4, Gjb1, Crls1, Mars2, Atp5mc1, Crlf1, Eif4g2, Rcc1l, Cebpg, Rnf4, Pgam5, Aasdhppt, Rxylt1, Socs5, Inf2, Nav2, Rexo2, Fem1b, Pes1, Nfatc2, Atp2b1, Mcu,
Cad, Endod1, Hdac2, Spred2, Clba1, Umps, C2cd2l, Nup54, Gadd45b, Lrrc59, Psmd7, Bend3, Dusp5, Ddhd1, Slc6a8, Specc1, Ank1, Eif2b5, Klhdc8a, Gtpbp4, Otud6b, Rmp64, Noa1, Trmt6, Kitl,
Slc1a4, Psmd11, Loricrin, Atf6, Ankrd28, Cers6, Clcf1, Sf3b3, Slc7a6, Cebpz, Shmt2, S100a14, Pus1, Smyd2, Prmt5, Tpm1, Pank3, Eif2b3, Eif1ad, Cfl2, Slc7a5, Ahcy, ZNF180, Zc3hav1, Pappa,
Gps1, Ppfibp2, Cdcp1, Xylt1, Peg10, Slc7a3, Slc7a1, Tmem100, Gmfb, Ino80, Rnf213, Psmd12, Myo1d, Hsd17b12, Irs4, Dph2, Efhd2, Wdr3, Lyar, Dcbld2, Zfr, Hivep2, Wdr46, Twist2, Nifk, Eif2s2,
Uqcrc2, Rcl1, Atf3, Arhgap40, Cavin1, Lrrc4, Mtdh, Tent4b, Tff1, Plet1, Utp15, Slc7a11, Eea1, Lins1, Tpr, Itga7, Cdv3, Atic, Ubqln4, Tead4, Camk2d, Cycs, Ppp4r2, Larp4, Ruvbl2,
Lgr6, Pithd1, Cdsn, Dgcr8, Dmxl2, Atp5f1b, Slc14a1, Heatr1, Ank2, Aida, Nop16, Nucks1, Gfra1, Slc38a1, Serbp1, Mtap, Mrtfa, Mamld1, Syncrip, Smarca5, Soat2, Tfdp1, Dimt1, Cluh, Nup188,
Mapk6, Bzw1, Ogfod1, Tnpo2, Baiap2, Ptdss1, Eif3j1, Tubg1, Mthfd2, Tada2b, Dkc1, Ptcd3, Got1, Heatr3, Nup205, Riox2, Wdr77, Arl14ep, Plaur, Adgrg1, Lsm12, Mboat1, Tinagl1, Morc4, Erlin1,
Gldn, Pfdn4, Sfxn3, Hsp90aa1, Eif5b, Mthfd1l, Kpnb1, Polr3e, Ptges, Megf10, Ascc3, Ddx31, Jpt2, Map6, Il1r1, C1qbp, Vars1, Ngdn, Emp3, Errfi1, Samd8, Mindy3, Rasal2, Plcxd2, Rbms1,
Cnbp, Srpk1, Itgav, Naf1, Nae1, Mbnl1, Crhbp, Srfbp1, Abcf1, Snx16, Zdhhc13, Rpl36al, Ddx24, Dip2c, Klrg2, Gstcd, Tsr1, Zfp142, Ccdc47, Adarb1, Asns, Gng12, Emp1, Slc29a2, Ahctf1,
Trmt11, Ptges3, B3galt6, Ipo4, Pnpt1, Mdh2, Krt17, Slc36a2, Nkain1, Otub2, Gclc, Rasa3, Mrps18b, Rars1, Psmc4, Ddx27, Usp24, Brix1, Pdzd8, Mat2a, Pitpnb, Prmt6, Nr2c2ap, Ddx39a, Mbp,
Rrp1b, B3gnt5, Atg3, Wdr75, Gspt1, Dgkd, Slc4a7, Urb2, Des, Utp14a, Nkrf, Nupr1, Piezo1, Slc6a9, Orc2, Lysmd2, Dnph1, Igfbp3, Baz1a, Gtf2f1, Gcsh, Fam185a, Mcoln2, Spx, Hnrnpu,
S100a10, Rrs1, Cd63, Zfand2a, Lmnb2, Plec, Ano6, Zbtb11, Slc25a5, Cd44, Vav3, Prpf40a, Layn, Rrp8, Polr1g, Ric8a, Larp4b, Ltv1, Akap1, Odc1, Pak1ip1, Creb3l1, Kctd5, Dhx37, Gsr,
Hgh1, Cct2, Mthfd1, Prdm15, Stat2, Ogfr, Ncbp1, Resf1, Atg16l1, Rdh13, Ehd2, Pum3, Tfe3, Trib1, Fgf21, Pgs1, Tcof1, Zpr1, Thumpd3, Ddx56, Gch1, Glipr2, Gap43, Cdkn1a, Zdhhc3,
Adss2, Dnaja2, Naa15, Plekha3, Ddx21, Podxl, Galnt3, Ank, Igf2bp2, Slc1a5, Hars1, Sigmar1, 6430548M08Rik, Ybx1, Gdnf, Zfp800, Plod3, Nob1, Stk40, Dbx2, Tmem43, Syne3, Fndc4, Klf10, Arpc1b,
Slc6a17, Selenoi, Pus7, Srm, Larp1b, Krt18, Arhgef2, Nars1, Mak16, Hspa4, Ahsa1, Letm1, Dr1, Ifi35, Rrp12, Las1l, Psmc5, Plk2, Hhip, Psme3, Tmem268, Zc3h15, Gtf2f2, Dis3, Myc, Arc,
Caln1, Aen, Dnaja3, Set, Zfp143, Atad1, Ddx3x, Zbtb35, Cgref1, Baalc, Hspd1, Nckipsd, Iqcn, Pus7l, Cib4, Ube2f, Sdad1, Cct8, Tomm70a, Ncs1, St6gal1, Nsg1, Rabggtb, Mrto4, Wars1,
Eef1e1, Me2, Snrpd1, Nsun2, Eif3d, Slco2a1, Slc30a1, Npm3, Qrich2, Lhfpl1, Oaf, Srp72, Prps1, Fam167a, Ivns1abp, Suv39h2, Shroom2, Nop56, Atm, Rcc1, Pdcd11, Cars1, Anxa7, Eif5, Lrrfip1,
Slc9a3, Aig1, Phldb2, Dot1l, Sltm, Adm2, Xpot, Aldh18a1, Polr1b, Pde12, Tnpo1, Ftsj3, Bclaf1, Phf10, Ppp2r2c, Plk3, Llph, Fam133b, Uri1, U2af1, Nol10, Cltb, Il6ra, Thop1, Nmd3,
Nab1, Exosc2, Kansl2, Gnai1, Yars1, Inpp5b, E2f6, Gfod1, Cct6a, Aebp2, Neto2, Eif3a, Tbc1d1, Lactb, Plekha1, Flvcr1, Trim44, Ube2n, Hao1, Fstl3, Mfap3l, Arsj, Mpz, Osmr, Kat2a,
Tspan14, Slc35f6, Pde4c, Mid2, Tanc2, Lsm2, Ankib1, Ndufaf4, Mei4, Yrdc, Wdr5, Srxn1, Stip1, Lancl3, Rin1, Lpcat4, Cadm4, Cct7, Arfgef2, Rpf2, Ccdc137, Prkci, Adar, Acvr1, Csnk2b,
Utp18, Nek6, S1pr2, Tubb6, Hnrnpf, Adgra1, Gart, Ptchd1, Mdn1, Clns1a, Rangap1, Nop58, Card19, Fam13b, Tmem150a, Ddx10, Fosl1, Nlrp3, Ipo7, Adap1, Rrp15, Mettl16, Aldh1a3, Parp14, Plek2,
Ptrh1, Noc2l, Maff, Bag3, Med7, Dbndd2, Phrf1, Nptx1, Myo5a

Down-regulated or lower (727):
Aass Abat Abca9 Abcc6 Abhd4 Ablim1 Abtb1 Acaa2 Acad10 Acad11 Accs Ace Acot11 Acp7 Acsf2 Acvr2b Acy3 Adamts15 Adamts19 Adamts2 Adamts9 Adamtsl1 Adcy5 Adgrb3 ADH1C
Adnp2 Aga Ago4 Agr3 Agt Agtr2 Akr1e1 Aldh4a1 Aldh6a1 Aldh7a1 Aldoc Alg6 Alpk1 Anapc13 Angptl1 Ankmy2 Ankrd24 Ankrd6 Ano5 Aoc3 Apcdd1 Arb2a Arhgef28 Arhgef9 Arid1b
Arl4a Armc2 Armh1 Armh4 Arsa Arsg Arsk Asah2 Atf7ip Atg10 Atl1 Atosa Atp2c1 Atraid Atrnl1 Auts2 Axin2 B4galnt3 B4galt4 Bambi Bbs10 Bbs2 Bbs9 Bcas3 Bche
Bdh2 Bgn Bmf Bmp7 Bmper Borcs8 Bphl Brca1 Brdt Btrc C1qtnf6 Ca11 Cabcoco1 Calb1 Calcoco1 Calm3 Calml4 Calr Camk1g Camkv Capg Capn6 Caprin2 Capsl Catsperg2
Cc2d2a Ccdc122 Ccdc13 Ccdc148 Ccdc15 Ccdc159 Ccdc171 Ccdc18 Ccdc28a Ccdc28b Ccdc39 Ccl27a Ccpg1 Cd1d1 Cd302 Cdh18 Cdh6 Cdh8 Cdk5rap2 Cdk5rap3 Cemip2 Cenpa Cep112 Cep15 Cep70
Cercam Cfap20dc Cfap300 Cfap44 Cfap57 Cfap68 Cfap70 Cfap74 Cfi Chid1 Chrna10 Churc1 Cib2 Cirbp Cirsr Clic5 Cln6 Clxn Cmbl Cmtm5 Cmya5 Cntln Cntn3 Cntn6 Cntnap4
Colgalt2 Copg2 Copz2 Cox7a2l Cpq Cpt1c Crebrf Crispld1 Cryl1 Cryz Ctbs Scp2 Ctsa Ctsf Ctso Cubn Cul9 Cux2 Cxxc4 Cyb5a Cybrd1 Daam2 Dach1 Dapp1 Dbi
Dbp Dcaf8 Ddb2 Ddi1 Ddost Ddt Ddx6 Decr2 Depdc5 Dglucy Dhtkd1 Dhx40 Dixdc1 Dnaaf8 Dnah1 Dnah6 Dnai4 Dnase2a Dnhd1 Dock8 Dpp7 Dpyd Dpysl2 Dpysl4 Draxin
Drc10 Dtx3 Dusp19 DYNLT2 Dzip1 Ebf4 Ech1 Echdc3 Edn3 Efcab12 Efhc1 Efhd1 Efr3b Efs Egf Emilin1 Enho Enox2 Enpp3 Enpp5 Epha3 Epha7 Ephx2 Drc3 Ergic3
Erln Exoc4 F8 Fabp7 Fads1 Fads2 Fam114a1 Fam13a Fam149b Fam161a Fam227a Fam234a Fam3d Fancd2 Fancg Fbln1 Fbxl20 Fbxo16 Fbxo27 Fbxo32 Fcgbp Fcgrt Fgd2 Fggy Fkbp9
Flrt2 Flrt3 Fn3k Foxp2 Foxq1 Fuca1 Fuca2 Fuz Fxyd1 Fxyd6 Fyco1 Gabarap Gabra1 Gabrb2 Galm Ganc Gask1a Gdpd2 Gga2 Ggcx Galt Glb1 Glrb Glt8d1 Gmnn
Gng7 Gpc2 Gpr149 Gpr179 Gpr19 Gpr37 Gprasp2 Grid2 Grk3 Grm3 Grm7 Gstk1 Gstt1 Gstz1 Gucy1a1 Guf1 Gxylt2 H1f0 H2az2 Hacl1 Hdac8 Helz Hemk1 Heph Hexa
Hid1 Hif3a Hpgds Hpn Hps1 Hykk Idh1 Ift46 Ift70b Ift81 Iftap Igf2 Igfbp5 Ikbke Il11ra1 Il18 Inca1 Ing4 Inpp4b Ints6l Islr Isoc1 ISOC2 Itga8 Itga9
Itgb3bp Itih5 Itm2c Ivd Iyd Izumo4 Kazald1 Kctd12 Kctd14 Kdm4d Khk KIAA0825 Kif6 Kif9 Kiz Klhdc8b Klhl13 Klhl14 Klhl32 Ldb2 Ldhb Lef1 Lgals4 Lgr5 Lhpp
Lifr Lig1 Lingo4 Lmntd1 Lmntd2 Lmo3 Lrrc36 Lrrc3b Lrrc4c Lrrc56 Lrrc75b Lrrn1 Lrtm2 Luc7l2 Ly75 Lypd6 Lyplal1 Lzts1 Maged2 Maml2 Maob Map2k6 Mbd5 Meltf Metap1d
Mettl27 Mfap4 Mfsd1 Mgmt Mgst1 Minar2 Mip Mks1 Mme Morn2 Morn4 Mpped2 Mpst Mst1r Mthfs Mttp Mturn Mxra8 Mybpc1 Myh6 Myl9 Mylk Myo5c Myo6 Myzap
Naalad2 Naaladl2 Naga Naglu Nalcn Nckap5 Nde1 Ndnf Nebl Negr1 Nemp2 Nfia Ninj2 Nipal3 Nkain2 Nlgn1 Nme5 Nnt Noxa1 Noxo1 Npffr2 Nphp1 Nqo2 Nr1d2 Nr3c2
Nrbp2 Nrep Nsun6 Nt5c2 Nubpl Nudt14 Nudt7 Nutf2 Oard1 Oca2 Ocrl Ogdhl Ogt Olfml1 Oma1 Ophn1 Oprk1 Os9 Otor Oxct1 P2rx6 Pabpc4l Pafah2 Pamr1 Paqr6
Paqr8 Parm1 Parpbp Pbxip1 Pccb Pcdh18 Pcdh20 Pcdhb14 Pcdhb15 Pcmtd2 Pdcd4 Pde1c Pdgfc Pdgfd Pdzrn4 Per3 Pfdn5 Phactr2 Phka2 Phkb Phpt1 Phyh Pick1 Pid1 Pigp
Pigs Pik3ip1 Pink1 Pipox Pkd1l1 Pkd2l1 Pknox2 Pkp4 Pla2g7 Pla2r1 Plag1 Plcb2 Plch2 Pld1 Pld3 Plekhg1 Plin3 Plpp4 Plxdc2 Pnck Pnisr Pnliprp1 Poglut3 Poll Pomgnt2
Pon3 Postn Pou5f2 Ppm1k Ppp1r3d Ppt1 Prdx4 Prickle1 Prickle2 Primpol Prkdc Prkn Prrg3 Ptgr2 Ptpn13 Ptprd Ptprk Ptprt Pts Pxmp4 Pygb Pygl Pyroxd2 Rab36 Rab3d
Rabgap1l Rag1 Ralgps2 Rapsn Rcn1 Rcn3 Rcsd1 Rdm1 Rec8 Reck Reps2 Rexo5 Rgma Rgs9 Rida Rin2 Rlbp1 Rnasel Rnf112 Rnf135 Rnf144a Rnf180 Rnf32 Rnf43 Robo1
Robo2 Rorc Rpgrip1l Rspo2 Rsu1 Rwdd3 S100b Sbspon Scaper Scara3 Scml2 Sdhaf4 Sec16b Sema6c SERHL2 Sesn3 Sfrp1 Sp5 Sgce Sh3d19 Shank2 Shisa7 Shld1 Siae Sil1
Sipa1l1 Slc16a2 Slc16a7 Slc1a3 Slc27a2 Slc2a12 Slc2a4 Slc30a10 Slc37a3 Slc38a6 Slc38a9 Slc44a2 Slc44a3 Slc44a4 Slc5a7 Slc67a2 Slc7a8 Slc9d1 Smarca2 Smim1 Smim20 Smoc1 Smyd3 Sncaip Snx32
Sord Sort1 Sox5 Sox6 Sox8 Spag8 Spata1 Spata24 Spata6 Spata7 Spef2 Spice1 Srgap3 Ssbp2 Ssc4d Sspn St3gal4 St6galnac3 Stag3 Stard8 Stk33 Stk36 Stmn1 Stox1 Stx17
Stxbp5l Sugct Sulf2 Syt1 Sytl4 Tafa1 Tafa3 Tatdn3 Tbc1d23 Tbl1xr1 Tcaf2 Tcea3 Tceal3 Tceanc Tctn2 Tdrd3 Tecr Tef Tenm2 Tent5c Tert Tex15 Tex9 Thnsl2 Thra
Thrb Tle2 Tle6 Tm7sf2 Tm7sf3 Tmcc2 Tmem106b Tmem106c Tmem132c Tmem141 Tmem14a Tmem205 Tmem218 Tmem252 Tmem254 Tmem260 Tmem35b Tmem44 Tmem67 Tmem98 Tmprss6 Tmtc1 Tnrc6b Tns3 Tox3
Tpp1 Tppp3 Traf3ip3 Trappc2l Trappc6a Trappc9 Trhr Triqk Trmt2b Trp53inp1 Tspan3 Ttc12 Ttc38 Ttc8 Txlnb Txndc16 Txnip Ube2h Ubxn11 Unc13b Unc5c Upp2 Uros Usp11 Uvssa
Vps35l Vps41 Vstm4 Vwa8 Vwc2 Wbp1 Wdpcp Wdr19 Wdr35 Wfdc2 Wipi1 Wrn Ypel1 Ypel2 Zc3h6 Zfand1 Zfp521 Zfp608 Zhx1 Zkscan7 Zmym3 Zmym6 Zmynd8 ZNF174 ZNF648
ZNF782 Zranb3
